Organism: Mus musculus
Source: Enrichr library HDSigDB Mouse 2021
Set type: gene signatures collected for Huntington's disease research
Resource: https://www.hdinhd.org/

Genes (16):
Ccdc141 Enah Fgfr1 Fgfr1op2 Imp3 Lrp6 Ntn1 Nvl Pcdhgb6 Sass6 Smim10l1 Snx33 Tcp11 Tmem127 Ube2h Uhmk1

Gene list: Genes Up-Regulated In Corpus Callosum Of BN Vs WT Mice PMID31015293
Study: PMID:31015293
